# CPC014 VCAP 6H-stock1s-53863-10.0

Organism: Homo sapiens
Source: Enrichr library LINCS L1000 Chem Pert
Set type: genes differentially expressed after treatment with a drug or compound
Resource: https://clue.io/

Up-regulated or higher (113):
AASS, ABL1, ADCY2, ADH5, AK2, AKAP8L, AKAP9, AKIRIN2-AS1, AKR1A1, ALDOB, ANKRD10, APOE, ARHGAP28, ARIH1, ASB4, ATXN2L, BSPRY, BTD, C11orf71, C5, CA12, CASP1, CBFA2T2, CCDC59, CCL25,
CCR9, CD44, CDC42EP1, CDHR1, CEP104, CEP170, CFAP45, CFH, CHMP6, CLEC16A, CLN8, CPLX2, CRKL, CRTC3, CRY2, CSF3R, CYLD, DDX28, DERA, DHTKD1, DICER1, DLAT, DNAAF2, DPM2, DUSP5,
EDA, EHD2, ERLIN1, GJB1, GPR107, GTPBP1, HIGD1B, HINT1, HNF4G, HNRNPA3, HOMER2, HSP90B1, HSPH1, IDI1, IL13RA1, ITGA2B, ITPR1, JPT2, KAT7, KCNK1, KLHL21, LOXL1, MATR3, MELK, NAXD,
NOTCH1, NREP, PAX4, PCDH1, PHGDH, PLCE1, POLR1HASP, POU5F1P4, PPP1R17, PRCP, PRG4, PSMA2, PTK2B, PTMA, PWP1, RBM15B, REEP4, REG1CP, RHO, SERPINA1, SMC1A, SORBS3, SYNGR3, TEX41, WNT7A,
WSB1, WSB2, ZNF586, ZNF839, ZNF84, ZNF93, ZNHIT1, ZNRF4, ZP2, ZPBP, ZRSR2, ZZEF1, ZZZ3

Down-regulated or lower (63):
AASDHPPT, ABCC8, ACOX1, ADO, AKT1, ALPK3, B4GALT7, CALM1, CALM3, CALU, CAPG, CCDC144A, CCNC, CD84, CD9, CHD3, COPB2, DDR1, DNAJB2, EFNA4, EGFR, ENDOU, EVA1B, FAM117A, FAM120A,
FAP, FASTKD2, FBN2, FBP2, FGF2, FGFR3, FOXK2, FOXO1, FZD7, GABPB1-IT1, GNL3L, GP1BA, GRB14, GSTZ1, HLA-DRB6, ITGB4, ITSN1, KAZALD1, LHX1, LYRM1, MAPKAPK2, NPEPL1, OXCT1, PLEKHH3, PLS1,
PMS2P5, RPS6, SIRAL2, SMNDC1, ZNF451, ZSCAN18, ZSCAN2, ZSCAN5A, ZSWIM1, ZWILCH, ZWINT, ZXDB, ZXDC
